Gene list: BRD-K44861255
Species: Homo sapiens
Database: Harmonizome dataset LINCS L1000 CMAP Chemical Perturbation Consensus Signatures
Set type: small molecule perturbation
Association: gene-small molecule associations by differential expression of gene following small molecule perturbation
Measurement: gene expression by L1000 assay

Increased expression (218):
PHACTR2, NR5A2, KCTD3, CHST11, SLC9A2, GOSR1, IGF2BP2, PHLPP2, CDON, ASTN1, SEZ6L, TMEM147-AS1, ATXN7L3B, ENOSF1, STX2, WWOX, PTPRZ1, STEAP1B, CD4, CD36, TCP10L3, P3H2, DMXL2, KLHDC8A, TMPRSS2,
ALPL, SLC30A10, PSME4, PPARGC1A, RASSF2, ANGPT2, KAT2B, MT1H, GAA, APP, TTC19, NLGN3, PAFAH1B1, COL9A2, ZDHHC17, SFPQ, JOSD1, GFPT2, APOBEC3B, MT1HL1, TRA2B, TGFB2, CDH2, TAF1B, ITGB1,
INPP5K, GBE1, NOVA1, IL1R2, COL5A3, DTNA, OPRPN, CILK1, MAGEA11, CNTRL, MYO9A, MORF4L2, SMCO4, DNMBP, SLC29A1, C6orf62, CCDC93, SLC39A14, SOX14, GIT2, ZZEF1, KIF16B, ACTMAP, EFNA1, GLOD4,
INSL5, SLC7A6, SACS, ZNF146, GSPT1, KRT12, DENND2A, LILRB5, SLITRK5, IL6ST, EN1, PDCD6IP, CDC7, TDRD1, GATA4, ABCA8, PMP22, CMA1, UST, CHFR, TIMP4, SEC14L1P1, ALOX12B, AACS, SH2B3,
CD177, NSUN6, F12, TNXB, SLC4A4, PLEKHB1, DXO, VCL, FUBP3, ACHE, TOR1AIP1, BTAF1, HOXB8, GRB14, MYH4, CD1B, HCRTR1, HS2ST1, CORO1C, GLRA1, MAGEC3, EP300, CD2AP, ATP1B3, TUG1,
DST, ADTRP, CACNA2D1, DDX21, MAN2B1, GPC3, SLC25A3, MYH9, ZEB1, SYCP2, PPFIA1, CCL23, CEP170, TPR, MOS, C22orf46P, DDX3X, POU3F2, ITPRID2, EMILIN2, DRD3, POLR3G, ZNF573, HHLA2, EIF2AK3,
PCDH9, GUCA2A, SYNPO, PRRC2C, IFT27, SNHG14, PRKCA, CASD1, KCTD9, LTB4R, AMHR2, C1QA, OTUD7B, NFATC1, AHI1, RO60, MAP1B, LAMP1, RBM28, ENPP2, FKBP1A, FADS1, EIF4A1, RARRES1, ANK2,
NEK7, LINC00939, MT1G, SRSF3, CA4, DHFRP3, DENND5B, AASS, UBA2, PLOD2, SLC36A1, DENND1B, FAM234B, SFRP5, FOXE1, SEC23B, CASC3, GALNT10, MAP3K1, GNE, NR1H4, MMP20, PTPN21, LRRC75B, UBR2,
PTPN11, KCNK3, PAGE1, ARHGAP6, PLA2G5, DDX17, PLA2G3, H2BC11, MARCKSL1, USP10, QSOX1, CCDC181, BLVRB, CRYBB1, DPP8, ARHGAP19, CCDC70, PAK2

Decreased expression (258):
CBR1, HSP90B2P, ITGB5, STK25, RAE1, STX1A, PAX8, EMX2, NUP62, ELOB, NDUFA3, RTF2, BLCAP, COPS8, RIMBP2, RASSF7, NDUFA10, IFIT3, MFF, SEMA3F, NCAPD2, TRAPPC6A, PPID, C8orf44, CCDC30,
RPL29, ARHGEF5, MRPL44, CLDN3, ATP5PO, GATA2, FKBP1B, TINAGL1, LAMTOR2, PPP1R7, DUSP4, SCD5, TALDO1, TFAP2A, MUC16, KIT, CALHM2, GUCY1B1, FAT2, DDN, ATP5MC1, SMARCD2, COMMD9, FUZ, EI24,
ZNF264, ZNF224, MCF2L, ZNF816, CLDN10, ADCY9, CSNK1G1, TRIM48, ABHD11, RNF185, ANAPC15, ASMTL, APOBEC3G, ESRP2, DNAH7, ATP5MG, PAQR4, CACNG3, NT5E, IFT22, PMS2P5, LY86, SP110, LAMP5, UVRAG,
QRSL1, STK16, LYN, TFCP2, BHLHE41, P2RX5, SLC35H1, RTP4, PDE4DIP, FBXW12, KIAA0319, DNAAF11, RPL19, PLPPR4, IFNA6, ETS2, RSAD2, NME5, LIG1, MUC5B, TFPT, CEL, BDH1, THAP4, SAMD9,
ICAM3, KLK6, PRR5L, ST6GALNAC2, CD38, ARL6IP5, C1orf174, ZFTRAF1, PAX2, GPER1, AAK1, OPHN1, CDR1, GATA3, GABRA1, HLA-A, ASPN, ATP7B, FARP2, CASP1, CP, CRLF1, PLXNB1, ZMAT4, TMEM242,
SSH3, OGG1, CD70, THAP3, CCNO, CCL20, ANKRD6, IFNB1, SPATA2, PELO, LRPAP1, SNRPD2, COL10A1, TPM3, PLSCR1, ZNF133, PRRG4, ZNF195, PRSS23, SLC2A9, PSMD13, IFNA16, RAD9A, DCUN1D2, SCN3B,
ZNF135, SPTB, CASP4, PRKD2, EPYC, POLR2L, NQO2, DLGAP2, HINT1, XRCC1, ING4, CDH3, TMEM11, CTNNBL1, TMA7, DEFB1, NDUFB3, CDKL2, HLA-DQB2, NDUFB8, LDB1, RIPK4, E4F1, POLE3, GUCY1A1,
ZNF430, HTR2B, RPH3A, ZNF277, ATP5ME, MEF2C, KIF3B, HEY1, SLC44A4, SPTBN2, RALGPS2, SLC1A6, CPNE1, HERC6, CACNA2D2, PIGQ, IER5, GRM1, SP100, HSD17B10, SLC26A6, DFFB, NFRKB, GTF3C3, WT1-AS,
OASL, SAC3D1, PDYN, ADAMTSL3, IL20RA, ATP6V1B1, COPS7B, PSG2, RIC8A, LRRC37A3, KCNK15, DEPTOR, PLEKHG3, RNF43, TMEM40, MOXD1, PTGS1, RPL18, SCGB2A1, RAB40B, DTYMK, ADAM28, WNT2, CEACAM5, GM2A,
CLEC11A, OAS2, HTR1E, PHB1, KDM5D, LINC00623, HOXC5, HSD17B12, ST6GALNAC5, FTH1, SPDEF, TMEM140, NDUFV1, ALPK1, CHST4, CDS1, ARPP21, RBM48, PRSS21, UBE2V1, HOXA11, RPS3, TMEM212, PTK2B, SNAP91,
ANKRD40, KLF5, ZNF611, RUVBL2, ZNF124, SLC12A8, ESR1, SDS
